Myod1 Mutation - MyoD altered at lysine residues 99, 102, and 104, ren mouse GSE6487 sample 1180
Mus musculus, Enrichr library Gene Perturbations from GEO

Study: GSE6487
Set type: genes differentially expressed after knockdown, knockout, mutation or overexpression of the named gene
Resource: http://www.ncbi.nlm.nih.gov/geo/

Up-regulated or higher (304):
Fscn1, Gsn, Calr, Tpm3, Col6a2, Cald1, Rps6-ps2, Sec31a, S100a10, Lmo4, Glmp, Ctnnb1, Dram1, Crtap, Arpc5, Anapc5, Anxa3, Fn1, Rps2, Rpl7, H1f0, Grn, Aprt, Gm11847, Asah1,
Morf4l1-ps1, Shisa5, Stmn1, Aspn, Srsf5, Mmp3, LOC100504949, Sec23b, Atp5pd, Kctd10, Atf4, Erp29, Ctsb, Aldh1a1, Ptms, Ckap4, Atp6v1a, Tmed9, Swi5, S100a4, Cnn2, Tm4sf1, Ptges3, Sec61b, Hsd17b12,
Cst3, Arhgdia, Sertad4, Rpl23, Gm8225, Fndc3b, Nptx1, Prdx2, Tuba1a, Ftl1, Cstb, Cdk1, Rpl10, Pkd2, Slc24a3, Col3a1, Col6a1, Rps27a, Nfkbia, Snrnp27, Serpinb6a, Dnpep, Gm12508, Hsp90b1, Gm6756,
Rbm3, Clta, Cfl1, Timp1, Ppia, Mmp2, Pdia3, Mt1, Saraf, Ly6a, Serpinf1, Esd, Arln, Col1a2, Actg1, Mmp14, GM19420, Tmsb4x, Enpp1, Egr1, Tmem176b, Pdlim2, Tceal8, Wasf2, Rhoa,
Tubb5, Anxa1, Dpysl2, Tpt1, Rpl5, Efemp2, Ywhah, Anxa2, Kxd1, Fbln2, GM3601, Arhgdib, Col4a1, Oat, Txndc5, Ass1, Ifitm2, Arf1, Dynlrb1, Marcks, Fzd2, S100a11, S100a13, Laptm4a, Peg3,
Ap2m1, Pcolce, Ptn, Morf4l1, Slc25a4, Rps12, Rpl41, LHFP, Lgals1, Srp72, Cd248, Basp1, Gm5526, Insig1, Tkt, Adamts1, Litaf, H2az1, B4galt1, Sqstm1, Tbrg1, Tceal9, Naca, Ahnak2, Rpl37a,
Slc3a2, GM20253, LOC100503055, Zfp36l1, Tamalin, Itgb5, Rplp0, Rps23, Ccl2, Fabp5, Pdpn, Col4a2, Gas1, Flna, Serp1, Krtcap2, Cxcl1, Acat2, Tpm4, Rpl13a, Tagln2, Pcdhga10, Ptma, Cmtm3, Psap, Mtch1,
Manf, Eef1a1, P4hb, Tpp1, Irs1, Gsto1, Hmgn2-ps1, Npm1, Postn, Sec61g, Cbx3, Fstl1, Emilin2, Ankrd1, Thbs2, Ghr, Anxa5, Idh1, Alox5ap, Arpc3, Myadm, Pcna, Vim, Atp6ap2, Serpinh1,
Actb, Cebpb, Crabp1, Myh9, Rhoc, Anp32b, Ranbp1, Tmbim6, Pnp, Twist2, Get3, Calm2, Pdgfrb, Dync1li1, Hmgb1, Tax1bp3, Rab9, Rpl7a, Lpl, Rplp2, Clmp, Slc25a1, Gm2710, Cdh11, Arpc1b,
Sh3bgrl, Fcf1, Selenok, Plpp3, Rpl4, Fdps, Selenof, Spp1, Cyb5a, Bicc1, Bex3, Tnc, Cndp2, Timp3, Rack1, Actn1, Cbfb, F2r, Rps6-ps4, S1pr3, Rpl36al, Rpl36a, Bgn, Cxcl12, S100a6, Clic1,
Atp6v0d1, Col5a1, Gm12191, Tcl1b3, Fnip2, Rpl38, Col6a3, H3f3b, Ssr3, Nfix, Erg28, Ugt1a10, Thy1, Cck, Oaz1, Scpep1, Npc2, Acat3, Thbs1, Rplp1, Hmgn1, Morf4l2, Gask1b, Il1rl1, Kdelr2,
Sfr1, Mn1, Rpl18a, Dcn, Saa3, Slc39a1, Akap12, Col1a1, Kdelr1, Timp2, Dpt, Tsc22d1, Loxl1, Ccl7, Tmsb10, Zcchc24, Plp2, Pgrmc1, Rpl17-ps10, Ifitm3, Rnh1, LOC100503721, Cks1b, Col5a2, Ddah2,
B2m, H2ac23

Down-regulated or lower (296):
Stac3, Scrib, Ndufs7, Hsp90ab1, Gnas, Setd3, Olfml2b, Atp5mf, Vdac1, Jpt1, Tor1aip2, Dhcr7, Klhl22, Cat, Idi1, Coxfa4, Dbn1, Rps18-ps6, Cyc1, Atp5mc3, Rab7, Ndufb4, Myog, Fh1, Pfkl,
Actc1, Pbxip1, Ndufa1, Pkm, Fasn, Tmem109, Asf1a, Rpl27a, Asb2, Tuba4a, C78339, Gna11, Csde1, Gm9790, Midn, Hipk3, Myo18a, Nt5dc3, Chrng, Bri3, BC094435, Tmem38b, Synpo2l, Gm10268, Maged1,
Lxn, Slc12a2, Atp1b3, Rhoq, Dmpk, Tcp1, Plin3, Eif3f, Tnnc2, Slc29a1, Rnf126, Rps25, Arl5a, Atp5f1a, Pgp, Ndufs1, Pam16, Tex14, Sptan1, Fam98a, Spg21, Ndufs2, Snx17, Pisd-ps1, Ndufa13,
Rpl26, Hmox1, Ddb1, Stxbp1, Tubb6, Mif, Nhp2, Lzts3, Anxa11, Sacs, Dynlt1a, Qdpr, Ybx3, Gm6402, Tmcc3, Mylpf, Srl, Macrod1, Csnk2b, C1qbp, Timm17a, Ndufa12, Ttc28, Dynlt3, LOC100504348,
Plpp1, Syap1, Prpf8, Lztr1, Septin4, Pebp1, Klhl40, Memo1, Mymx, Prpf19, Drap1, Gars1, Bnip3, Tpm2, Ccng1, Prep, Hes6, Inppl1, Fam162a, Aco2, Arl6ip5, Hmgn5, Oaz1-ps, Mrfap1, Ndufs3,
Ndufv3, Cerox1, Sorcs2, Tpi1, Cdkn1a, Mdh2, Gpt2, Prkar1a, Hspa8, Plpp7, Aldoa, Pvalb, Wnk1, Rpl12, Sdhd, Cct2, Unc45b, Atp1a1, Htr2b, Uso1, Emc3, Cdh15, Cycs, Ckb, Psmc2,
LOC630855, Rap1gap2, Atp5f1e, Tomm20, Timm23, Map7d1, Eif3c, Cox7a2, Rpl28, Mob4, Cox8b, Ago2, Ldha, Tmbim1, Susd2, Map2k1, Gpc1, Ppp1r14b, Atp5f1c, Tnni1, Prkar2b, Chrna1, Gpi1, Tspan33, Gamt,
Map1s, Lamp1, Rpl8, Larp4b, Smim5, Rpl34, Hs6st1, Sun1, Eif3b, Ndufb11, Rpl36, Pde2a, Rpl13, Fyn, Svbp, Psmb7, Cox6b1, Rpl17, Lss, Bsg, Pkia, Gpx4, Rgs16, Fdft1, Phlpp1,
Gm5805, Ralgps2, Rnf217, Uqcr11, Hdac11, Tnnc1, Pabpc1, L2hgdh, Prune2, Selenot, Fam107b, Ppib, Ndufa7, H19, Atp5f1d, Cops9, Pgam1, Rnd2, Atp5me, Prkaca, Pxn, Zbtb18, Ndufv2, Tnnt3, Gm10269,
Akt1, Atp5pb, Pgam2, Gapdh, Mef2a, Ube2d1, Acta2, Gm12481, Pdcl3, Eno3, Cdc34, Mylk4, Ehd4, Cct6a, Eno1b, Lrpprc, Cnksr3, Scarb2, Tomm6, LOC100047604, Cox6c, Megf10, LOC100044627, Ddit4, Cd82,
Zfp280b, Rpl18, Pcbp1, Smarca4, Hrc, Psmc3, Soat1, Gm6788, Mymk, Ndufb9, Hycc1, Pigp, Tnnt2, Smarcd3, Trnau1ap, Hk2, Gal3st2, Psmb2, Ddx51, Sh3glb1, B4galt5, Acta1, Cox5a, Gm4076, Atp6v1g1,
Cct5, Top1mt, Uqcrc1, Rpl22l1, Nkiras2, Atp5po, Stip1, Akirin1, Atp5f1b, Hadh, Mapkapk2, Srp14, Eif4a2, Cox17, Dars1, LOC100048552, Idi2, Srp68, Pfn1, Map1lc3a, Inpp5a
